Organism: Mus musculus
Source: Enrichr library RNAseq Automatic GEO Signatures Mouse
Set type: genes differentially expressed between conditions of a GEO RNA-seq study

Up-regulated or higher (250):
Rps27a Taf8 Tex9 Ca2 Ccnl2 Fndc5 Mov10 Tspan33 Txn1 Rabggtb Mical1 Svip Rps16 Mvb12b Arhgef40 Osm Pagr1a Gm10443 Ampd3 Rpl36a Rpl35a Cox7a2l Cdc34 Psme1 Leng8
Ucp2 Rps7-ps3 D8Ertd738e Wls Tgm2 Rpl34-ps1 Dusp16 Pkhd1l1 Pim1 Atp1b2 Fdft1 Rps5 Ppp2r3c Gns Copz1 Gcnt1 Pik3r3 Cckar Cpne7 Wnk4 Tmem44 Sart3 Gm6166 Gm9843 Agfg2
Ftl1 Rgs10 Habp4 Glul Rpl38 Nxpe4 Mims2 Rpl14 Mtrnr2l7 Sgk3 Fhdc1 Aff1 Tirap Xbp1 Snw1 Gmpr Slc39a8 Flt3l Samhd1 Tmcc2 Snrnp35 Kel Ly75 Cox7a2 Rpl13a
Txndc9 Blvrb Inf2 Gm7536 Rpsa Alas2 Hmgcs1 Trp53inp1 Rps17 Rbms1 Tnrc18 Idh2 Cdkn1a Cep164 Glo1 Rasl11a Fcgr2b Mvk Trpv2 Apex2 Prdm11 Rps12-ps3 H3f3a Psrc1 Gpr146
Scube2 Abca1 Thra Plin2 Cited2 Phf21a Glrx Ifi35 Rps16-ps2 Eif1ad6 Eif1ad3 Cd24a Inppl1 Ckap2l Hmbs Pon2 Plpp1 Laptm5 Rps15a Narf Ifi47 Mier3 Gm4332 Rps9 Osbpl1a
Podxl Hba-a1 Gm6548 Ncoa4-ps Hmgcr Rps23 Tnip2 Parp14 Rcsd1 Cep70 Sec11c Larp7 Zfr Supt4a Ahnak Stat6 Ppp1r18 Brd8 Fbxw4 Hbb-bs Hipk2 Gga2 Nrbp2 Sptb Sat1
Rpl10 Asic4 Tcp11l1 Ccng1 Il9r Arrdc1 Ccdc107 Fabp5 Cpeb4 Rps12 Pole3 Akap13 Ctnnal1 Gypa Ctps2 Spns2 Gm10177 Idi1 Ptk2b Isoc1 Hmgb3 Usp45 Rps27l Gabarap Twsg1
Tacc3 Tph1 Rsrp1 Eci2 Idh1 B2m Abhd5 Gng2 Crat Rpl26 Eif1ad10 H3f3b Rps11 Tmem231 Epb41 Abcg2 Htatip2 Il1rl1 Micall2 Setdb1 mt-Nd2 Eif1ad7 Dzip1 Ube2l6 Socs2
Abcg4 Cited4 Ache Naga Smc2 Fyb1 Ints6l Rgs18 Rhag Ttc39a Zeb2 Prdx2 Oga Srsf5 H2az2 Arvcf Rps10 Rps25 Fdps Gm28438 mt-Nd1 Rps19 Inhca Prnp Pdcd4
Rbm3 Hba-a2 Dstyk Cd99l2 Rps27 Gpx1 Ikzf4 Get4 Rnasel Rpl11 Myo1g St3gal6 Spta1 Abcb10 Lamp1 Cox20 Btk Hdac5 Rpl28-ps1 Uba52 Reln Rps23-ps1 Spon2 Rab3il1 Tap2

Down-regulated or lower (250):
Abcb8, Abhd8, Acad10, Acap1, Acap2, Acp6, Actg1, Adat1, Add2, Adnp2, Adpgk, Adra2a, Ahcyl, AI597479, Akap1, Als2, Amotl1, Anxa2, Aox4, Ap5s1, Asph, Atm, Atp13a2, Atp13a3, Bckdhb,
Bcs1l, Bop1, Brca2, Camk1d, Camsap1, Cavin1, Ccdc14, Ccdc191, Ccdc92, Ccser2, Cd2ap, Cdk6, Cdpf1, Cep131, Ces2g, Chid1, Chst11, Clstn1, Cnn2, Cntrob, Coa5, Coq9, Cyp2c55, D2hgdh, Daam1,
Dars2, Ddx21, Desi1, Det1, Dgcr6, Dhx33, Dus4l, Dym, Dync2h1, Dync2i2, Edem3, Eeig1, Efr3a, Egfl7, Elac2, Elp3, Emc10, Entpd6, Eprs1, Ergic1, Erlin1, Ets2, Etv5, Fbf1, Fermt3,
Fetub, Fignl1, Fkbp5, Flna, Fnbp1, Foxred1, Fut8, Gas2, Gask1b, Gemin5, Get1, Gm14305, Gm14410, Gm14760, Gm44790, Gm7367, Gng7, Golm2, Gpam, Grb2, Gtf2h3, Gtf2h4, Guk1, Hhex, Hsd17b4,
Ift140, Ift172, Igfbp4, Impdh2, Ints3, Invs, Ipo13, Ipo4, Iqcg, Iqgap3, Isoc2a, Itga4, Kctd13, Kif1b, Kifap3, Klhdc8b, Kpna2-ps, Lancl1, Lgals9, Limd2, Lmo4, Lonp1, Lrrc14, Lyrm4, Map4,
Mbnl3, Mcat, Mccc2, Mcrip1, Mdn1, Med14, Mga, Mgme1, Mib1, Mims1, Minpp1, Mmab, Mmachc, Mprip, Mrip-ps, Mrtfb, Mtcl2, Mtrr, Mycbp2, N4bp1, Naglu, Nat9, Noa1, Nol6, Nomo1,
Nopchap1, Nr3c1, Nucb1, Nuggc, Optn, Osbpl8, Oxct1, Oxsr1, Pabir2, Pabpc4, Pafah2, Parp1, Pcca, Pcx, Pdpr, Pdzd2, Peg3, Pithd1, Plekha8, Plp2, Poglut2, Ppcdc, Ppip5k1, Ppp2r5b, Prepl,
Prkdc, Prmt2ip, Prss36, Ptpn12, Ptprcap, Pygb, Rab11fip3, Rabgap1l, Rad9b, Rapgef3, Rasa1, Rcbtb2, Rec8, Rfc5, Rhbdd2, RP23-325D10.3, Rpl14-ps1, Rps27rt, Rspry1, Samd4b, Senp8, Septin11, Septin6, Shmt1, Slc25a4,
Slc27a4, Slc35e1, Slc3a2, Slc71a2, Slc7a1, Slc7a5, Slc7a8, Snap47, Spin1, Spn, Sppl2b, Srm, Strbp, Stxbp1, Sufu, Tbccd1, Tbcel, Tbck, Tcof1, Tespa1, Tfb1m, Tfcp2, Tgfa, Thop1, Thtpa,
Tigar, Tmem106c, Tmem184b, Tmem237, Tmem245, Tmtc4, Tns4, Trim32, Trmt5, Ubac1, Ube3c, Ubr4, Urb1, Uvssa, Vim, Vkorc1, Wdr90, Xpo5, Zbed4, Zcwpw1, Zfp12, Zfp523, Zfp661, Zkscan8, Zmym6

Gene list: O-Glcnac Fate Decisions Hematopoiesis GSE122104 2
Study: GSE122104
